Organism: Homo sapiens
Source: Enrichr library Old CMAP
Set type: genes differentially expressed after treatment with a drug or compound
Resource: http://www.broadinstitute.org/cmap/

Up-regulated or higher (100):
LOC647288, RBPMS, ZFP36L2, STK11, DHX34, PTPN21, PDGFRA, PRELID3A, PIK3C2G, LOC157627, ULBP1, ALOX15B, MKRN3, RRH, SCN1B, PCDH7, FGF1, CPNE7, COL9A2, LOC100287076, NUP188, PACC1, OLFM1, SMO, PLIN2,
LOXL2, STAT5B, CFAP70, SLC17A7, ARR3, FLJ11292, NR0B2, TASL, KERA, MELTF, COQ7, NPY6RP, IFT27, ELAVL3, PKN2, PTGER4, CROCC, RBFOX1, LAG3, NXPH3, ITIH3, BAZ2A, HIP1, TBKBP1, CCDC40,
NEURL1, SH3BP2, DHRS9, GRAMD4, TRIM29, GSTT4, SLC25A21, FLJ21369, ADRA1D, ZNF529, NRG1, DZIP1, IGL, AKAP5, LINC01711, NPY2R, SMARCA2, PTGIR, SYNGR1, ENOX1, EPS15L1, GPLD1, HCFC1R1, CD79B, GRIP2,
PCSK6, EXOSC2, CDC14A, GPR15, KCTD17, GRM1, NCAM2, ERC2-IT1, SYNDIG1, BTBD8, ZNF214, FGF4, DVL3, PPP1R37, CD40LG, CSF1, DYNC1LI2, NFKBIB, RUNDC3B, KCNA2, PVR, ACADSB, FCAR, NF1, CDKN1C

Down-regulated or lower (100):
USB1, USP5, LOC257152, TAB1, S100A3, COBL, FUT1, HIRA, ATAT1, CATSPERZ, SULT2B1, GDPD3, SLC16A10, SMAD7, NRTN, STARD3, PCOTH, LRFN3, ZFP30, MFGE8, H4C3, CHST8, PCOLCE, HOXC4, CHMP1A,
JAM3, KRT9, PHF14, PLEKHM2, PCDHGB5, MMRN2, TNRC6B, XRCC3, ATXN2, SH3TC2, ZNF767P, YARS2, LAMC3, DENND4A, TRPM4, MAGEA5P, WNT10B, FAAP24, ADGRG2, PCDH17, PDPR, LOC100286895, HDAC7, SHPK, ATF7IP2,
LOC100287590, EYA4, BMP15, INO80D, ELAVL2, DNAAF11, PTGER2, ADCY6, EGF, IGSF3, MAGEH1, SCG5, CTC1, CHRNA9, MXRA8, TMEM53, GUCY1B2, HMOX1, TIMM50, NOL12, FAM222B, SH2D2A, ZNF141, DCAF4, CES3,
TRDMT1, HSD17B8, SLC46A3, ZNF768, P2RY6, PRAMEF11, CSF1R, ZNF492, GLS2, SND1-IT1, EXOC6B, PEX26, CCNA1, ATG2B, RGCC, AMT, ZNF671, ZNF480, MATN3, UAP1L1, MXD3, RIBC2, POLR3D, ZNF557, POLR1HASP

Set: dorzolamide-5785
